# UBE2Z

Organism: Homo sapiens
Source: CM4AI KOLF21J CRISPRi Gene Perturbation Atlas, Harmonizome

Up-regulated genes (241):
C2orf78, SLC11A1, SMIM43, GPX2, LDAH, SYMPK, PNPLA8, CLDN23, GMCL2, TCAP, C9orf152, CARNS1, H4C15, TSKS, NPR3, FSCN3, C10orf67, TMEM40, CITED1, PRM1, KPNB1, CCDC194, POTEE, RAD51D, PLIN2,
SOX18, P2RX1, MED11, IGFBP7, GMPPA, USP26, ABCG4, IGSF11, NELFB, PRRC2A, NDUFS6, ARL4A, LTB, SHOX2, METTL21C, C3orf80, LOC112694756, MAD2L1, NUCLEOLIN, PRAP1, TIPIN, DPRX, SLC6A3, PCDHGA7, HES4,
PTH2, TCL1B, ADIRF, GALR2, VTN, CACNG2, PCDHB6, MRPL47, GPR150, TMEM151A, LYPD5, MYH7B, CLOCK, CCDC186, RFESD, EFHC1, ST8SIA6, ABCF3, ITGB2, AGTR1, BHLHA9, CD8B, SLC25A2, LRWD1, AURKAIP1,
RNPEPL1, GFY, LCP2, ASGR2, ATP13A4, MYRF, PPP1R27, FRK, TCERG1, SLC26A1, GBP4, GRIN3A, WDR83OS, PAX3, SEC13, SIGLEC14, GDA, BTC, LRG1, HCRT, PAAF1, C2orf80, GFAP, UCP3, MID2,
SEH1L, THG1L, DCAF10, MGAM, RAC2, ESPNL, OR10AG1, SMIM10, LY6L, COLEC10, ADTRP, WNT16, SLC6A1, SLC35E3, DEXI, PP2D1, MOV10L1, ABCA13, SLC44A4, WNT9B, TNFSF18, ABLIM3, CKM, MAGEA3, SULT1A3,
CLPTM1L, CYSLTR1, PPARD, SERINC4, KLHL10, DMXL1, PRRT4, THPO, KCNJ1, CASR, SFRP5, HAO2, MCHR1, C5orf46, FMO1, TMEM100, VSTM1, H3C13, SSTR1, NSUN4, CCDC174, LRTM2, ST6GALNAC2, TBC1D28, CPLX3,
RPL7L1, TPH1, GPNMB, C2orf72, SEC11A, ANKRD63, NPAP1, RPL3L, NUTM2A, PHACTR4, COL20A1, SNPH, FAM184B, C17orf114, BTK, KCNE1, GPR12, TMEM132C, SVOP, LRRC3, DMRT1, APBB1IP, PHYHIPL, LOC107986837, SPMAP1,
NTMT2, UPF3A, FAM221B, SLX1A, STX11, BRICD5, IHO1, INSM1, ELOVL3, MCM9, CXCL1, ATL3, PTP4A1, DERL3, GCM1, CLDN5, PHLDB2, INSIG2, NDRG1, VEGFD, MRC1, SLFN12, ZDHHC6, SNTN, RPS23,
TACR2, NPIPB15, NR2F1, DRICH1, RTP3, GLI3, SLC22A14, TRPM2, DGCR6, TTC16, FZD8, MTLN, ABCC2, AKNAD1, MZT2B, SMIM41, COL2A1, DGAT2L6, MITD1, ZC3H11C, THTPA, GRM2, BEST3, LTC4S, CLEC4D,
NLGN3, ZCCHC12, TMEM235, FAM151B, SPHK1, JUNB, LAGE3, POR, MYLK2, USP10, GOLGA2, RPS7, KLHL41, FAM227A, COL21A1, PBX4
